Organism: Homo sapiens
Source: Harmonizome dataset LINCS L1000 CMAP CRISPR Knockout Consensus Signatures
Set type: gene perturbation
Association: gene-gene associations by differential expression of gene A following perturbation of gene B
Measurement: gene expression by L1000 assay

Increased expression (250):
SSBP2, LTF, XIC, NFATC3, RRAGA, TACSTD2, CD59, CXCL12, GALNT7, CD40, WASHC4, PBX3, SMC1A, SELL, CSTA, IKBKE, TNC, CNN3, GALNT12, MYBPC1, GABRP, GPM6B, CDCA4, RHOBTB3, PLPP3,
GATM, SRSF1, CD52, AQP3, TFPI, ALOX5, EIF5A, NEBL, SERPINB9, MAL, SFRP1, TFPI2, CHEK2, CRISP3, SRPX, GARS1, DLD, TCIM, KRT15, EXOC5, ADH1B, CYB5A, IFI16, SOX11, CA2,
KRT13, PLP1, ZDHHC6, SCAMP1, HLA-DMB, LGALS13, ALDH2, HBB, PRPF4, CHGB, KYNU, MMP7, DUSP5, STOM, ATP1A2, TPD52L1, ADAM10, ALCAM, MS4A1, TTN, IL6ST, LPXN, CHI3L2, RDX, SNCA,
PPP1R3C, CANX, SORBS2, MREG, UGCG, EFEMP1, BLNK, POLE3, TSPYL5, GLIPR1, C3, ZFP36L1, PRKAR2B, LY6D, CST6, ITGA6, PCDH9, TCL1A, CYP1B1, FABP7, LAPTM5, DPYD, POU2AF1, FZD6, TFRC,
FHOD3, PDE4B, CD83, PGD, TRAM1, SET, GJA1, NREP, NDN, LCP1, SERPINA3, SERBP1, TMEM45A, MAP3K5, KRT19, GDI2, BACH2, IRS2, DCLK1, C7, S100B, CORO1C, VLDLR, LMO3, AUTS2,
ARMCX2, PAX5, XPO7, ABCA8, HOXC6, FXYD3, IRF8, CLDN10, EPB41L4B, NMD3, EDNRB, RRS1, HHEX, SLC5A6, PTP4A1, ARNT2, BHLHE41, SCEL, RHOH, MGLL, PREPL, PDZRN3, GTF2I, RBBP4, CTSS,
ACTA1, LTA4H, OPHN1, FXYD1, MCL1, SNAPC3, CCL14, GLRB, WNT5A, ITM2A, PLBD1, IGF2BP3, SELENOT, S100A8, IARS1, BCL7A, PAPSS2, PEA15, QPCT, ENDOD1, CELSR1, GRB14, EDEM3, PLEK, GAS1,
THBD, COPS7A, ARHGDIB, FMO2, MB, LMAN1, CDS1, FLRT3, CYP4B1, TSPO, CHPT1, ESRP1, PHLDA1, RAD23B, AP1S1, CNTN1, PLIN2, MBD1, DCHS1, LTB, RGS1, HLA-DQA1, GNAQ, CDC37L1, FCMR,
NIBAN1, ZBTB18, CCDC91, PKIA, BEX4, SMARCA1, PCLO, AKT3, SCD5, ADGRL2, ZC3H13, ERAP1, FGF13, ZMYND11, METAP2, DNMT3A, TRMT5, CKAP4, SPRING1, PSMD6, DLST, HOXB2, SMC2, CLDND1, DDX21,
AOX1, ID3, PDE8B, DEFA4, ANXA1, RAB23, RRAGD, DAZAP2, ANP32A, CD82, DTWD1, YBX3, EHBP1, NELL1, NLRP2, SERPINB4, CEP15, SLC4A4, ITPRID2, RAB25, SRC, CCL22, TAF7, GNA13, TNNC1

Decreased expression (249):
RPS4Y1, AKAP8, EIF1AY, KDM5D, MMP1, COMP, TPSAB1, ASS1, GAPDH, COL11A1, VEGFA, QPRT, DDX3Y, EFNA1, SPATA20, CASP10, CADM1, CDH17, ASPN, TIMP3, FABP1, BGN, GAS6, COL9A2, RGS5,
CARD10, STXBP2, UCKL1, BRD2, PTGS2, BCAT2, BRD4, MXRA5, ESR1, SLC39A14, CFB, PRR5, NDRG1, IL6R, MYRF, PLAU, SCAND1, FKBP9, GPX2, OLFML2B, TAX1BP3, ISYNA1, LOXL1, HTRA1, AKR1C3,
NSMF, GALNT6, SDC4, CPT1A, LYPD1, CHAC1, DEGS1, AREG, KRT14, TECR, CTSD, ANGPTL2, WT1, HEPH, VIL1, KLK5, AMDHD2, GMPR, REX1BD, MCOLN1, CGA, ABAT, FLOT1, NME3, POLR2D,
PPFIA1, NR2F6, ACAN, ISG15, CHN2, MSLN, ELOB, CLEC3B, NKG7, RBM47, ELN, RABEP2, SLC4A2, PRTN3, SNAI2, TES, TAGLN, CLEC11A, RETREG2, SLC67A1, SMYD2, SYNGR3, TGFB1, SLC7A8, KRAS,
P4HTM, LAMA5, TFF3, MEA1, SPINK1, CXCL3, THBS3, PSMD4, PLVAP, PGLS, CEBPA, ABCC3, MICALL2, AMIGO2, PTN, GRWD1, VPS4B, PTK2, PCK1, MFAP5, NDUFV1, C2, HIP1, AIP, TMEM176B,
GAB2, GMDS, COL10A1, LTBP2, MXRA7, THBS2, PCDH17, LIMS1, SPARCL1, ABCB1, GSS, JAG1, SKIC2, NDUFS8, ATP5F1D, SLC75A1, MYO9B, HOMER3, KRT18, MNT, CORO1B, GZMB, DGAT1, AOC1, SULT1A1,
GALNT1, PKN1, TSPAN8, BCL2L1, MGRN1, ABHD11, RNF128, TPD52L2, ELF4, SEPHS2, ZYX, IL18, INPPL1, LGALS3, INHBA, MET, DMTF1, USP9Y, HDLBP, ABCC10, ITPK1, SMAD7, GATA6, EML3, TIMM13,
ABCC5, BIK, AEBP1, FIBP, RAB33A, ITGAV, TNFRSF25, PRKCZ, MERTK, PDLIM1, PRSS21, SFXN3, CAPN2, BABAM1, PYCARD, DPP3, MYO15B, PDXDC1, MAPKBP1, TYMP, PTK2B, SLC22A1, SSH3, MAST4, PNPLA6,
ATG2A, SERPINB6, MZT2A, GTF3C1, CDA, ADSL, ADAP1, SLC27A3, OSBPL10, ALDOA, MAP2K2, ACTN4, MAP1S, NAA60, CERS2, ATP13A2, HS3ST2, AAMDC, ZGPAT, E2F2, XPO6, SULF1, STK25, CTDSP1, S100A10,
MARCHF1, LGALS4, DPY19L1, JUND, SLC36A1, AMH, CD4, SDF2L1, GNG10, NINJ2, AKR1C1, PI4KB, SEC24A, AP5Z1, HSPA1A, SIRT3, WIZ, GRINA, ABCC1, ETV5, AP2A2, FRMD4B, GSDMD, SIN3B

Set: IFT172
intraflagellar transport 172. This gene encodes a subunit of the intraflagellar transport subcomplex IFT-B. Subcomplexes IFT-A and IFT-B are necessary for ciliary assembly and maintenance. Mutations in this gene have been associated with skeletal ciliopathies, with or without polydactyly, such as such short-rib thoracic dysplasias 1, 9 or 10. [provided by RefSeq, Mar 2014] (NCBI Entrez Gene Database, 26160)
Link: https://ncbi.nlm.nih.gov/gene/26160
